Organism: Homo sapiens
Source: Enrichr library LINCS L1000 Chem Pert
Set type: genes differentially expressed after treatment with a drug or compound
Resource: https://clue.io/

Up-regulated or higher (95):
- ACTG1 (actin gamma 1)
- ADH5 (alcohol dehydrogenase 5 (class III), chi polypeptide)
- AKR1C3 (aldo-keto reductase family 1 member C3)
- ALDH9A1 (aldehyde dehydrogenase 9 family member A1)
- ALDOA (aldolase, fructose-bisphosphate A)
- ALDOB (aldolase, fructose-bisphosphate B)
- ANKRA2 (ankyrin repeat family A member 2)
- ANP32A (acidic nuclear phosphoprotein 32 family member A)
- ANXA2P1 (annexin A2 pseudogene 1)
- ANXA2P2 (annexin A2 pseudogene 2)
- AP2S1 (adaptor related protein complex 2 subunit sigma 1)
- APBA1 (amyloid beta precursor protein binding family A member 1)
- ARHGEF3 (Rho guanine nucleotide exchange factor 3)
- ARIH1 (ariadne RBR E3 ubiquitin protein ligase 1)
- ASRGL1 (asparaginase and isoaspartyl peptidase 1)
- ATP11A (ATPase phospholipid transporting 11A)
- ATP5F1D (ATP synthase F1 subunit delta)
- AVEN (apoptosis and caspase activation inhibitor)
- BMP10 (bone morphogenetic protein 10)
- C11ORF48
- C11orf71 (chromosome 11 open reading frame 71)
- C1orf35 (chromosome 1 open reading frame 35)
- CA14 (carbonic anhydrase 14)
- CACNG4 (calcium voltage-gated channel auxiliary subunit gamma 4)
- CACNG5 (calcium voltage-gated channel auxiliary subunit gamma 5)
- CALM1 (calmodulin 1)
- CAP1 (cyclase associated actin cytoskeleton regulatory protein 1)
- CAPN10 (calpain 10)
- CCL25 (C-C motif chemokine ligand 25)
- CCND2 (cyclin D2)
- CCR3 (C-C motif chemokine receptor 3)
- CCR9 (C-C motif chemokine receptor 9)
- CDC40 (cell division cycle 40)
- CDHR1 (cadherin related family member 1)
- CERS4 (ceramide synthase 4)
- CHD8 (chromodomain helicase DNA binding protein 8)
- CLDN15 (claudin 15)
- CLEC1B (C-type lectin domain family 1 member B)
- CLEC2B (C-type lectin domain family 2 member B)
- CNOT7 (CCR4-NOT transcription complex subunit 7)
- CYLD (CYLD lysine 63 deubiquitinase)
- CYP51A1 (cytochrome P450 family 51 subfamily A member 1)
- DAP (death associated protein)
- DCAF10 (DDB1 and CUL4 associated factor 10)
- DICER1 (dicer 1, ribonuclease III)
- DKK3 (dickkopf Wnt signaling pathway inhibitor 3)
- DMWD (DM1 locus, WD repeat containing)
- DYRK2 (dual specificity tyrosine phosphorylation regulated kinase 2)
- EDEM3 (ER degradation enhancing alpha-mannosidase like protein 3)
- EI24 (EI24 autophagy associated transmembrane protein)
- EPOR (erythropoietin receptor)
- ERLIN1 (ER lipid raft associated 1)
- FAM149B1 (family with sequence similarity 149 member B1)
- FBXL12 (F-box and leucine rich repeat protein 12)
- GALNT3 (polypeptide N-acetylgalactosaminyltransferase 3)
- GRM1 (glutamate metabotropic receptor 1)
- HBB (hemoglobin subunit beta)
- HDC (histidine decarboxylase)
- HNF4G (hepatocyte nuclear factor 4 gamma)
- HSP90B1 (heat shock protein 90 beta family member 1)
- HSPH1 (heat shock protein family H (Hsp110) member 1)
- HTR5A (5-hydroxytryptamine receptor 5A)
- IDS (iduronate 2-sulfatase)
- JPT2 (Jupiter microtubule associated homolog 2)
- KIF5C (kinesin family member 5C)
- KIRREL1 (kirre like nephrin family adhesion molecule 1)
- KLF9 (KLF transcription factor 9)
- KXD1 (KxDL motif containing 1)
- LAMP5 (lysosome associated membrane protein 5)
- MELK (maternal embryonic leucine zipper kinase)
- MVB12B (multivesicular body subunit 12B)
- NFATC4 (nuclear factor of activated T cells 4)
- NR0B1 (nuclear receptor subfamily 0 group B member 1)
- NR0B2 (nuclear receptor subfamily 0 group B member 2)
- NTRK2 (neurotrophic receptor tyrosine kinase 2)
- NUSAP1 (nucleolar and spindle associated protein 1)
- OGFOD1 (2-oxoglutarate and iron dependent oxygenase domain containing 1)
- OR10J1 (olfactory receptor family 10 subfamily J member 1)
- PHGDH (phosphoglycerate dehydrogenase)
- PKP3 (plakophilin 3)
- PPP2R5B (protein phosphatase 2 regulatory subunit B'beta)
- PSMA7 (proteasome 20S subunit alpha 7)
- PTK2B (protein tyrosine kinase 2 beta)
- RASGRP2 (RAS guanyl releasing protein 2)
- RBM15B (RNA binding motif protein 15B)
- RFC2 (replication factor C subunit 2)
- RTN3 (reticulon 3)
- SH3BP5 (SH3 domain binding protein 5)
- SLC14A2 (solute carrier family 14 member 2)
- SLC5A6 (solute carrier family 5 member 6)
- SMC1A (structural maintenance of chromosomes 1A)
- SPACA9 (sperm acrosome associated 9)
- SYNGR3 (synaptogyrin 3)
- TCERG1 (transcription elongation regulator 1)
- TSC22D3 (TSC22 domain family member 3)

Down-regulated or lower (37):
- ADAM28 (ADAM metallopeptidase domain 28)
- AGGF1 (angiogenic factor with G-patch and FHA domains 1)
- ANPEP (alanyl aminopeptidase, membrane)
- APOA1 (apolipoprotein A1)
- ARHGAP28 (Rho GTPase activating protein 28)
- BZW1 (basic leucine zipper and W2 domains 1)
- CA12 (carbonic anhydrase 12)
- CACNB1 (calcium voltage-gated channel auxiliary subunit beta 1)
- CAPNS1 (calpain small subunit 1)
- CARMIL1 (capping protein regulator and myosin 1 linker 1)
- CCNC (cyclin C)
- CDH2 (cadherin 2)
- CHML (CHM like Rab escort protein)
- CHST3 (carbohydrate sulfotransferase 3)
- CLEC7A (C-type lectin domain containing 7A)
- COX7C (cytochrome c oxidase subunit 7C)
- CPA2 (carboxypeptidase A2)
- CUL4B (cullin 4B)
- DLGAP1 (DLG associated protein 1)
- DRD1 (dopamine receptor D1)
- EIF5A (eukaryotic translation initiation factor 5A)
- ELK1 (ETS transcription factor ELK1)
- EML3 (EMAP like 3)
- ERBB2 (erb-b2 receptor tyrosine kinase 2)
- FOXD2 (forkhead box D2)
- ICAM3 (intercellular adhesion molecule 3)
- IGFBP1 (insulin like growth factor binding protein 1)
- IGFBP2 (insulin like growth factor binding protein 2)
- IL27RA (interleukin 27 receptor subunit alpha)
- MMP1 (matrix metallopeptidase 1)
- PDE4DIP (phosphodiesterase 4D interacting protein)
- PTBP2 (polypyrimidine tract binding protein 2)
- PWP1 (PWP1 homolog, endonuclein)
- RAB27A (RAB27A, member RAS oncogene family)
- RXYLT1 (ribitol xylosyltransferase 1)
- TEAD3 (TEA domain transcription factor 3)
- ZNF821 (zinc finger protein 821)

Gene set: CPC016 HEPG2 6H-cucurbitacin i-10.0
